Organism: Homo sapiens
Source: Enrichr library LINCS L1000 CRISPR KO Consensus Sigs
Set type: genes differentially expressed after knockdown, knockout, mutation or overexpression of the named gene
Resource: https://maayanlab.cloud/sigcom-lincs/#/Download

Up-regulated or higher (248):
A2M, ABAT, ABHD2, ABLIM1, ACAA2, ACAT2, ACKR3, ACTN1, ACTN4, ADGRF5, AGPS, AGTPBP1, AHR, AKT3, ALB, ALDH1A1, ANPEP, ANXA1, AOC1, APOLD1, AREG, ARHGAP29, ARHGDIB, ARHGEF40, ASAP1,
ATP1A2, ATP1B2, ATP8B1, ATXN1, AUTS2, AZIN1, BAMBI, BCAR3, BCL3, BEX1, BGN, BLNK, BRD2, CAMK2N1, CAPN6, CBX1, CCN1, CCR7, CD93, CLTB, CNPY3, COL5A2, COL9A3, CPD, CPE,
CRYBG3, CTSC, CTSZ, CX3CL1, CX3CR1, CYP46A1, CYTL1, DCBLD2, DDX21, DENND3, DKK1, DLC1, DMD, DOCK10, EFHD1, EIF1AX, EIF3A, ELL2, EML4, EMP1, ENPP1, ENTPD1, EPB41L3, EXOC5, F13A1,
F2R, F2RL1, FAM107A, FAR2, FBN2, FCGBP, FN1, FNDC3B, FRMD4B, GAB2, GATM, GNA13, GNAS, GOLGA8H, GPR183, GRB14, HACD2, HAL, HEY1, HGF, HIP1, HIPK2, HOXB6, HSPA5, ID2,
ID4, IGFBP5, IL17RB, IL6ST, INHBB, INSR, ITGA6, ITPKB, IVNS1ABP, KCNJ8, KLF6, KLF7, KLK10, KPNA2, KPNB1, LAMP5, LASP1, LAT2, LDB2, LGALS4, LIPG, LMAN1, LPIN2, LRRC17, LRRFIP1,
LYZ, MAP3K1, MARCKS, MCL1, MGLL, MGP, MKNK1, MT1H, MT2A, NAP1L2, NAV2, NBPF10, NCALD, NEBL, NOLC1, NOTCH4, NPIPB3, NPM1, NR1D2, PCDH9, PDCD4, PDE3B, PDE8B, PDGFC, PEG10,
PEG3, PFKFB3, PHLDA1, PLIN3, PLK2, PNN, PODXL, POLG2, POSTN, PPARGC1A, PPP2R2B, PRNP, PROM1, PRR11, PRSS3, PTBP3, PTN, PTX3, QKI, RASA4, RASSF2, RBP4, RCAN1, RCBTB2, RGS4,
RGS5, RHOBTB3, RIOX2, RNF128, RRBP1, RTN4, S100A10, S100A11, S1PR1, SCAMP1, SCG2, SCGB2A2, SEC14L1, SELENOP, SERPINA1, SERPINA5, SERPINB2, SFRP1, SH3BP4, SIRT3, SLC12A2, SLC16A2, SLC2A3, SLC6A1, SLC75A1,
SMC1A, SNX11, SORL1, SOX9, SPATS2L, SPRY1, SRSF1, SS18, SWAP70, SYBU, SYNJ2, TCF7, TENT5A, TESC, TF, TFDP1, TFEB, TFF2, TGFB2, TGFBR2, TGIF1, THBS4, TLR4, TM9SF3, TNFRSF10B,
TNS3, TP53BP2, TPBG, TRAK1, TRPS1, TSPAN5, TUBB2A, TUBB2B, TWIST1, TXN, UTRN, VCL, VNN1, VWF, WLS, WSB1, ZMAT3, ZMIZ1, ZNF160, ZNF395, ZNF665, ZNF721, ZYX

Down-regulated or lower (244):
S100A9, MFF, CFH, FBXO11, LGR5, TNFSF10, ADH1B, SDC1, CTSK, USP18, TFAP2C, CLCA4, FABP6, BEX3, HERC6, LTBP4, DDX60, DES, RAB38, IFI6, EIF5A, EEF1A2, ASNS, RSAD2, GSDME,
THOC6, C1S, APOC1, KLK2, SUB1, MSRB2, KCNS3, CCN5, CLCA2, NMU, ELOVL4, SPAG6, CCL20, TNFAIP2, AQP3, SERPING1, UQCR10, CXCL13, NAT1, STAP2, PDGFRA, ERI2, KRT13, NXN, APOBEC3G,
GCH1, TNNI2, BST2, IL7R, TRIM14, MCUB, CDC6, PLA2G4A, NUPR1, MAGEA6, FOLR1, PFKM, PLAT, MALL, RARRES2, IFITM1, KLK3, IFI35, TCF21, SFTPD, RAB8A, PUF60, GPC4, SLPI, SCGB1A1,
CADPS2, CFB, CRYM, EIF1AY, CXCL5, ISG20, POU2AF1, SEMA3C, CASP8, MOCOS, PRAME, CXCL6, AMMECR1, ATP2A1, FXYD3, DDX3Y, RANBP1, HPGD, ABCB6, ISL1, FADS1, CD38, TAPBPL, MYBPC2, ALOX5,
CHEK2, RPS4Y1, ADAMDEC1, GREM1, COX8A, NKX3-1, PPA2, ZDHHC4, TPSAB1, HSD11B1, MMP12, CTSS, SIX2, NPY1R, LY96, NDN, STEAP1, MMP10, PDLIM5, KDM5D, GAL, BIN1, HBB, TSPYL5, ORC1,
IGFBP2, OAS1, USP7, SLC44A4, GRIA2, TPSB2, MYH2, KDM1A, METTL22, PDZK1IP1, MAGEA3, TSPAN8, IDO1, CHI3L1, LMOD1, C1R, KCNK3, DNMT3A, FOXA1, AP1M2, DCN, TNFAIP6, TFPI, PPL, CCL8,
GAPDH, GNPTAB, RYR1, COL6A2, HSPA8, GCHFR, WASF1, CYP4B1, BMI1, NSG1, CD52, IL15, TNNC2, PYCARD, CEBPB, PDE4A, SOCS1, MMP11, FBLN1, EPPK1, NBL1, KRT15, HERC5, SLAMF7, AMIGO2,
CYP1B1, TPM2, IFI30, PSPH, CASP10, LY6E, LCN2, AMDHD2, DNAJA3, ACP5, WNT5A, TGM2, COMMD3, FABP4, ALDH1A2, MMP7, GPNMB, CLGN, SNAPC5, SLC6A8, LTF, USP9Y, VCAM1, GMPR, S100A8,
MDK, GAS1, HLA-DOB, CCL5, AKR1B1, TMEM158, PLN, GSAP, C3, LUM, SRD5A1, NDUFS7, FIS1, TM7SF2, TOMM22, SPON1, TAX1BP3, TCIM, MSMB, WFDC2, ABCC4, TNNT1, TCEAL9, VPREB3, CEACAM6,
RAB13, WTAP, LGALS3BP, CD40, CHRDL1, SELENBP1, APOL1, CD27, TRAPPC3, SERPINF1, TMSB15A, IKBKE, SPON2, CXCL11, PLBD1, MB, JCHAIN, LTBP3, SOD2

Gene list: TMEM120A
